Silenced gene: CHD1L
Species: Homo sapiens
Database: CM4AI KOLF21J CRISPRi Gene Perturbation Atlas, Harmonizome

Up-regulated genes (266):
WNT3A, CFAP157, RIN1, DGAT2, SPICE1, H3-3A, MAP3K19, PCGF5, CATSPERQ, OR1A1, CPHXL, C3orf80, MROH2A, CYP2A13, HHLA2, NUPR1, GNG8, CYP3A43, IL18RAP, CNTNAP4, MYH7B, LRRC46, TACSTD2, OVOL3, PAX8,
PRR18, CAPN14, STOML3, KLK14, PCDHGA4, ZFPM1, DNA2, PLA2G4E, ALDH3B1, VAX2, NMUR2, IFT70B, TRIM55, GJD3, CTSF, CRYL1, IL33, FOXS1, PRR15L, TBX20, SCG2, NBPF14, SOX10, COL6A6, SLA2,
TBPL2, TYROBP, OR10A3, C22orf31, FNDC5, TXLNB, OR52E5, TNFRSF9, OXGR1, SPEGNB, CAPN8, ANKRD34A, GSTT2B, NPHP3, IL1A, C20orf204, MPO, CHTF8, ZC3H11B, OAS2, PGA5, PROC, FGF6, CMA1, GALNTL5,
ACRBP, LRRC74A, FOXJ1, FAM156B, CLDN2, NKPD1, ALS2, PSKH2, CXCR6, TREML2, CCDC154, CXCL12, NLRP14, SLC15A5, GSG1, STX16, CA1, SERF2, WRN, SLC22A24, TBX15, SSTR5, SLC16A11, TSPAN19, NUDT18,
EPHB3, GFI1, IGIP, OASL, AKR1C4, ZNF620, TPTE2, GALNT15, LPO, XPC, KIF5C, GJB7, NCAPH2, ZNF586, CABP5, PLCH2, ZNF608, TSPAN1, AANAT, GSTA1, ABCB11, PIRT, SOD1, CTSE, CLEC6A,
VEGFB, SEMA4F, MMP3, LDHC, COL15A1, TREML1, PPP1R14C, LST1, CD93, PODXL2, DEFA5, CMTM2, ZNF492, DES, ZNF487, C1QTNF8, SPATA4, CLIC5, NPAS4, SLC22A8, PKD2L1, CHRND, IGFL4, CD28, TMEM150B,
RUVBL2, IRGM, SLC12A3, LRRC38, SYNE2, SULT1E1, NDUFS6, GPR150, TSLIG2, CFP, TMEM213, ACSM1, EVPLL, OTOP1, ARHGEF25, SRPK3, CXCR4, FAM240C, HES7, DRC1, GP1BB, LCN1, PLK5, CYP2C19, TEX19,
LOC124906010, PCDHGC5, PTPRQ, IRX2, ATP1A4, SF3A1, ZC3H11C, C19orf53, PLA2G5, RIPOR3, USP53, DCDC1, STAC3, RGPD3, C11orf58, SYPL2, GABRR2, ZNF346, ZNF502, LRRC24, SCRT1, ACOT6, ETV2, LMNTD1, UTS2,
APOC2, BOLL, NEURL1, RORC, CPO, ASIC4, CYBB, TEX36, COPZ1, NT5C3A, MPV17L, ENOX1, FUT9, FSHR, CATSPERD, CTSS, CD3E, GET4, NOS1AP, ACTL7B, NOTCH4, OLAH, CATSPERZ, ALDH3A2, IMPG1,
NPIPB9, HYAL4, KLHL31, FAHD1, FAM177B, CD22, LBH, HSPB9, NUTM2D, TCERG1L, CCDC187, SKOR1, TEX12, BTC, DENND1A, CIROZ, CLEC4D, ROPN1L, OR52E8, NKX3-1, CPSF4L, MEOX2, PVALEF, LAIR1, TUBB8,
MBTD1, SPATS1, MUC19, ERFL, SDR16C5, SAC3D1, INSM1, SLC22A14, YDJC, NFKBID, AHNAK2, GOLGA8R, PCDH15, LRRC66, LRRC25, IZUMO1
